Organism: Homo sapiens
Source: Enrichr library LINCS L1000 Chem Pert
Set type: genes differentially expressed after treatment with a drug or compound
Resource: https://clue.io/

Up-regulated or higher (54):
- ABCA1 (ATP binding cassette subfamily A member 1)
- ACKR3 (atypical chemokine receptor 3)
- ADGRG6 (adhesion G protein-coupled receptor G6)
- ADIPOQ (adiponectin, C1Q and collagen domain containing)
- AHNAK2 (AHNAK nucleoprotein 2)
- AKR1B10 (aldo-keto reductase family 1 member B10)
- ARHGAP32 (Rho GTPase activating protein 32)
- ATP9A (ATPase phospholipid transporting 9A)
- CAMK2N1 (calcium/calmodulin dependent protein kinase II inhibitor 1)
- CASP1 (caspase 1)
- CCNB1 (cyclin B1)
- CDKN1A (cyclin dependent kinase inhibitor 1A)
- CHAC1 (ChaC glutathione specific gamma-glutamylcyclotransferase 1)
- CLEC2B (C-type lectin domain family 2 member B)
- COL15A1 (collagen type XV alpha 1 chain)
- COL5A2 (collagen type V alpha 2 chain)
- CSNK1A1 (casein kinase 1 alpha 1)
- CXADR (CXADR cell adhesion molecule)
- CYTH1 (cytohesin 1)
- DHRS3 (dehydrogenase/reductase 3)
- ETV1 (ETS variant transcription factor 1)
- FABP4 (fatty acid binding protein 4)
- FBLN1 (fibulin 1)
- HEY1 (hes related family bHLH transcription factor with YRPW motif 1)
- HOXA5 (homeobox A5)
- HSD17B2 (hydroxysteroid 17-beta dehydrogenase 2)
- HSPA2 (heat shock protein family A (Hsp70) member 2)
- IFRD2 (interferon related developmental regulator 2)
- INHBA (inhibin subunit beta A)
- INSM1 (INSM transcriptional repressor 1)
- IRS2 (insulin receptor substrate 2)
- LIG1 (DNA ligase 1)
- LXN (latexin)
- MEIS1 (Meis homeobox 1)
- MEIS2 (Meis homeobox 2)
- MMP11 (matrix metallopeptidase 11)
- MXRA5 (matrix remodeling associated 5)
- OLFM1 (olfactomedin 1)
- PBX1 (PBX homeobox 1)
- PDPN (podoplanin)
- PHIP (PHIP subunit of CUL4-Ring ligase complex)
- PIGB (phosphatidylinositol glycan anchor biosynthesis class B)
- RBP1 (retinol binding protein 1)
- RGS5 (regulator of G protein signaling 5)
- RHOBTB3 (Rho related BTB domain containing 3)
- ROBO1 (roundabout guidance receptor 1)
- RUNX1T1 (RUNX1 partner transcriptional co-repressor 1)
- SOX4 (SRY-box transcription factor 4)
- SULF1 (sulfatase 1)
- TTC3 (tetratricopeptide repeat domain 3)
- WASF3 (WASP family member 3)
- WDTC1 (WD and tetratricopeptide repeats 1)
- ZNF331 (zinc finger protein 331)
- ZNF91 (zinc finger protein 91)

Down-regulated or lower (58):
CLU, ACOT9, CHPT1, TGFBR2, HPRT1, S100A9, STC2, BASP1, S100A6, ZNF22, ANK2, PSMB8, PCCB, CRYAB, PAX8, IGFBP4, ZMYM2, SRGN, GYG1, PFKP, PCDH9, CXCL8, PGK1, LTF, NPR3,
EPHA3, PGAM1, TENT4A, CD47, HMOX1, PLPP3, NTRK2, IGFBP2, TACSTD2, PNP, IGFBP3, PCOLCE2, CORO1C, HSPB8, PTGDS, ZNF274, SORBS2, NID2, PKM, CKAP4, CD24, PGM1, ODC1, BIN1, ENG,
S100A8, EIF4G1, HK2, NRN1, LOC100505650, RDH11, BNIP3, SMS

Gene set: LJP007 HA1E 24H-GSK-1059615-0.12
